Silenced gene: FSTL3
Species: Homo sapiens
Database: CM4AI KOLF21J CRISPRi Gene Perturbation Atlas, Harmonizome

Up-regulated genes (227):
AANAT, ACTL10, ADRA1B, ADRB2, AKR1C2, ALOX15, AMDHD1, ANGPTL3, ANGPTL6, ANXA4, APLNR, APOBEC4, APOL4, ARGFX, ARL14EPL, ARL5C, ARV1, ASGR2, ASIC4, AZGP1, B4GALNT1, BCAS2, BHMT2, C11orf87, C13orf46,
C1QTNF6, C22orf31, C3orf85, C7, C8orf48, C9orf57, CAGE1, CALR3, CASS4, CBY2, CCDC181, CCDC73, CCR8, CD96, CDH10, CELA3A, CFAP119, CFAP141, CFAP70, CFHR3, CFHR5, CHRND, CLDN9, CLEC18A, CLUH,
COL8A1, COQ10B, CORO6, CPSF4L, CSNK2A3, CSTL1, CT55, CXCR2, CYP2A6, DDI2, DDX46, DDX53, DEFB135, DMBT1, DMP1, DNASE2B, DRC5, DYNAP, EBI3, EDN1, EGR2, ELF2, ELOA2, EMX2, ENTPD8,
EPB41L2, EPCAM, FAM187B, FAM76A, FBXO39, FCMR, FECH, FGF9, FGL1, FMO2, FMOD, FOXC1, FOXD3, GADL1, GGTLC2, GIPC3, GLYATL1B, GMNC, GNG5B, GOLGA8M, GPR17, GPR62, GPRC6A, H1-5, H1-6,
H2AC1, HAS1, HLA-DMB, HNF1A, HOXB9, HPS1, IL10, ISL2, ITGB3, ITPRID1, KCNG4, KHDC3L, KLHL14, KLHL41, KRTAP5-10, KRTAP9-4, LAPTM5, LDHA, LGALS4, LIMS4, LIN7A, LOC102724877, LOC124902436, LOX, LRRC24,
LRRC73, LTN1, MARCOL, MCUR1, MERTK, MGAM2, MMP20, MROH2A, MS4A7, MSANTD7, MYL12B, MYOM3, NFIA, NME5, NNMT, NOAZFP, NR0B1, NUP54, OLAH, OR10A6, OR9Q1, OSR2, OTOP2, OTOS, P2RY6,
PCDHB9, PDE6A, PDYN, PGBDF, PGLYRP2, PHGDH, PIGK, PLGLB2, PNPLA2, PPP1R3G, PRB2, PRDM13, PTPN9, PTPRZ1, R3HDML, RAB10, RAG2, RITA1, RLBP1, RORA, RPH3AL, RPL14, RPS19, RPS3, RRAD,
SAMD5, SBK3, SEPTIN12, SERPINA11, SESN1, SIGLEC15, SLC17A1, SLC1A2, SLC22A6, SLC26A1, SLC39A4, SLC6A20, SOWAHB, SPDEF, SPDYE11, SSX1, STAM2, STAT6, STEAP4, TAF15, TAF9B, TAS2R31, TBX10, TCHH, TDRD6,
THEM5, THEMIS, THSD1, TLX2, TM4SF1, TMCO6, TMEM40, TMPRSS12, TNFSF15, TP53INP2, TRPM5, UBQLNL, UGT2B7, ULBP1, UTRN, UTS2R, VAV1, VPS18, VSX2, VWA3B, WDR64, YIPF7, ZC2HC1B, ZC3H11D, ZNF214,
ZNF534, ZNRF1
